Gene set: CPC014 HT29 6H-hy-11001-10.0
Species: Homo sapiens
Database: Enrichr library LINCS L1000 Chem Pert
Set type: genes differentially expressed after treatment with a drug or compound
Resource: https://clue.io/

Up-regulated or higher (63):
ADCK2 AGER AKR1B1 ANGPT2 ANXA2P2 ARHGAP33 ARL4C ASCC1 ASRGL1 ATF7IP ATP2B1 ATP6V0A1 ATXN2L AURKA BBIP1 BMP3 CAPN9 CARMIL1 CCDC7 CDH6 CEP72 CLU CMTM6 CST6 DCAF11
DECR2 DOCK6 DPT EID1 ENDOU EPS8L2 ERAL1 F3 FOXJ1 HMBS HTR3A IGF2R IGFALS KCTD7 KIF1C LGR4 LOC220594 MAP4K5 MIA2 MIIP NR3C1 NRF1 NTRK2 NTRK3 PHC1
PNOC PRKCI PRR16 RADX RENBP RTN3 SUV39H1 TAF1D TANK TCF3 TMEM156 TMPRSS3 ZBTB24

Down-regulated or lower (187):
FMO2, HROB, CHRNG, BACH1, TSR3, RFX5, FAM174B, NNT, AP3S2, HDAC6, CLINT1, ARIH2, CTSE, BMAL1, PSIP1, CALM1, DMAC2L, MNAT1, ARSB, CDH1, ELAC1, SLC19A4P, ARL1, EDA, HNRNPH2,
IFNA2, CBR3, HAND2, ATP8B4, ESPL1, AOX1, FUT3, ADAM23, GOSR1, PCM1, ARPC2, ACTL8, C12orf43, ARHGAP25, ACAT1, PPP1R14B, CTRL, EED, DENND1C, CTF1, JADE2, TMCO1, GNPDA1, BCAT2, ATP2C1,
ADAM11, CA4, PSME2, FKBP4, PLAAT1, SESN1, DNAJB4, OSGIN1, BRF2, ZNF451, TCERG1, ELF5, CCR2, P4HTM, DCPS, COL5A1, ZNF586, BABAM2, CASP3, NQO2, MAP2K5, ADCK2, KHDC4, DAXX, CHKB,
H2AC8, ANGPTL2, COL9A2, CCDC40, JMJD6, CD84, SMNDC1, ICAM3, LPGAT1, GPX7, EPO, EHMT1, BAD, DCAF8, ANK1, RFC2, CD63, AMACR, CREBL2, PPIL2, FUT7, ASB1, EML3, EGFR, PTK2B,
HS3ST1, GUCA2B, FOXH1, DBI, PWP1, FERMT2, HESX1, CCNT2, CSNK1G1, ASPHD1, FCHSD2, ADAP1, AUH, IARS2, CYLD, PLCB3, AURKA, STAT3, OXCT1, DDX3X, PLEKHH3, GALNS, RALA, SMIM2, ASIC2,
GYS1, COL10A1, NMT1, PSMD10, CD47, USP14, ACADL, RPL39L, PSPH, SKIC2, DNM1, CREBBP, BUB1, AOAH, CRYZ, FLOT1, APOBR, ARID3B, ARID5B, CAPRIN1, DEGS1, GADD45A, CHIC2, CLDN9, CMKLR1,
ADAMTS7, SPAG7, ALOX12, KLHL21, BHLHE40, PAXBP1, EPHA3, MAPKAPK2, STAT5B, IQGAP1, ADGRL4, ALX3, ACO2, DDX4, CYP4A11, ABHD2, SGCB, INPP1, CREB3L1, BLOC1S1, PSMD2, ABCC8, SORBS3, GOSR2, CCL5,
FUBP1, CFAP68, NPY4R, TSPAN3, NUS1P3, SLC25A14, RECK, SOX11, CLN5, RPN1, CD6, EIF2B1
